Organism: Homo sapiens
Source: Harmonizome dataset Tahoe Therapeutics Tahoe 100M Perturbation Atlas
Set type: drug perturbation
Association: gene-drug perturbation associations by differential expression of gene following drug perturbation
Measurement: gene expression by RNA-seq

Increased expression (100):
- ISG15 (ISG15 ubiquitin like modifier)
- NAMPT (nicotinamide phosphoribosyltransferase)
- B2M (beta-2-microglobulin)
- IFIH1 (interferon induced with helicase C domain 1)
- TRIO (trio Rho guanine nucleotide exchange factor)
- RALGAPA2 (Ral GTPase activating protein catalytic subunit alpha 2)
- ZBTB20 (zinc finger and BTB domain containing 20)
- CTNNA1 (catenin alpha 1)
- RBM25 (RNA binding motif protein 25)
- ZC3HAV1 (zinc finger CCCH-type containing, antiviral 1)
- OGA (O-GlcNAcase)
- NR3C1 (nuclear receptor subfamily 3 group C member 1)
- MAST4 (microtubule associated serine/threonine kinase family member 4)
- ITGB1 (integrin subunit beta 1)
- HERC4 (HECT and RLD domain containing E3 ubiquitin protein ligase 4)
- KMT2C (lysine methyltransferase 2C)
- KYNU (kynureninase)
- H3-3B (H3.3 histone B)
- PTPRM (protein tyrosine phosphatase receptor type M)
- IFIT2 (interferon induced protein with tetratricopeptide repeats 2)
- KDM5B (lysine demethylase 5B)
- PPP6R3 (protein phosphatase 6 regulatory subunit 3)
- ESYT2 (extended synaptotagmin 2)
- SLMAP (sarcolemma associated protein)
- ALCAM (activated leukocyte cell adhesion molecule)
- DSCAM (DS cell adhesion molecule)
- DCBLD2 (discoidin, CUB and LCCL domain containing 2)
- NIPBL (NIPBL cohesin loading factor)
- OASL (2'-5'-oligoadenylate synthetase like)
- WDFY3 (WD repeat and FYVE domain containing 3)
- FOXJ3 (forkhead box J3)
- TEAD1 (TEA domain transcription factor 1)
- ANKRD12 (ankyrin repeat domain 12)
- MYOF (myoferlin)
- USP8 (ubiquitin specific peptidase 8)
- ATXN1 (ataxin 1)
- ROBO2 (roundabout guidance receptor 2)
- RTN4 (reticulon 4)
- SGIP1 (SH3GL interacting endocytic adaptor 1)
- UBE2D3 (ubiquitin conjugating enzyme E2 D3)
- KDM6A (lysine demethylase 6A)
- ABLIM1 (actin binding LIM protein 1)
- IGF2BP3 (insulin like growth factor 2 mRNA binding protein 3)
- CSNK1A1 (casein kinase 1 alpha 1)
- MATR3 (matrin 3)
- PTPRA (protein tyrosine phosphatase receptor type A)
- RAB8B (RAB8B, member RAS oncogene family)
- WAC (WW domain containing adaptor with coiled-coil)
- SEC24A (SEC24 homolog A, COPII component)
- SEMA3A (semaphorin 3A)
- VIM (vimentin)
- TENT5A (terminal nucleotidyltransferase 5A)
- UBR5 (ubiquitin protein ligase E3 component n-recognin 5)
- MAP4K4 (mitogen-activated protein kinase kinase kinase kinase 4)
- PTBP3 (polypyrimidine tract binding protein 3)
- FBXL5 (F-box and leucine rich repeat protein 5)
- VCAN (versican)
- TTC17 (tetratricopeptide repeat domain 17)
- MAP3K5 (mitogen-activated protein kinase kinase kinase 5)
- CCL5 (C-C motif chemokine ligand 5)
- SRGAP1 (SLIT-ROBO Rho GTPase activating protein 1)
- NFKBIZ (NFKB inhibitor zeta)
- BNIP3L (BCL2 interacting protein 3 like)
- FBXO32 (F-box protein 32)
- CREBRF (CREB3 regulatory factor)
- FNIP1 (folliculin interacting protein 1)
- ENO1 (enolase 1)
- STC1 (stanniocalcin 1)
- ELL2 (elongation factor for RNA polymerase II 2)
- PARP14 (poly(ADP-ribose) polymerase family member 14)
- HLA-B (major histocompatibility complex, class I, B)
- KIF5B (kinesin family member 5B)
- EIF3A (eukaryotic translation initiation factor 3 subunit A)
- PUM2 (pumilio RNA binding family member 2)
- RSAD2 (radical S-adenosyl methionine domain containing 2)
- TRA2A (transformer 2 alpha homolog)
- INHBA (inhibin subunit beta A)
- VEGFA (vascular endothelial growth factor A)
- TJP1 (tight junction protein 1)
- TMSB10 (thymosin beta 10)
- NKTR (natural killer cell triggering receptor)
- CAB39 (calcium binding protein 39)
- MAP4K3 (mitogen-activated protein kinase kinase kinase kinase 3)
- LPP (LIM domain containing preferred translocation partner in lipoma)
- ASPH (aspartate beta-hydroxylase)
- PDE8A (phosphodiesterase 8A)
- CAMK2D (calcium/calmodulin dependent protein kinase II delta)
- RPS27L (ribosomal protein S27 like)
- ARHGAP5 (Rho GTPase activating protein 5)
- ERRFI1 (ERBB receptor feedback inhibitor 1)
- PLCB1 (phospholipase C beta 1)
- RLF (RLF zinc finger)
- EXOC6B (exocyst complex component 6B)
- MAPK8 (mitogen-activated protein kinase 8)
- RAB1A (RAB1A, member RAS oncogene family)
- JAK1 (Janus kinase 1)
- ARB2A (ARB2 cotranscriptional regulator A)
- GALNT15 (polypeptide N-acetylgalactosaminyltransferase 15)
- RBM39 (RNA binding motif protein 39)
- LUC7L3 (LUC7 like 3 pre-mRNA splicing factor)

Decreased expression (100):
- ITGA2 (integrin subunit alpha 2)
- LAMC2 (laminin subunit gamma 2)
- LMO7 (LIM domain 7)
- ATP2C2 (ATPase secretory pathway Ca2+ transporting 2)
- GRB10 (growth factor receptor bound protein 10)
- MYO1E (myosin IE)
- CEMIP (cell migration inducing hyaluronidase 1)
- ANXA2 (annexin A2)
- CD55 (CD55 molecule (Cromer blood group))
- ATOSA (atos homolog A)
- SAMD4A (sterile alpha motif domain containing 4A)
- HSP90AA1 (heat shock protein 90 alpha family class A member 1)
- LAMB3 (laminin subunit beta 3)
- PDE4D (phosphodiesterase 4D)
- CMIP (c-Maf inducing protein)
- SVIL (supervillin)
- PLAUR (plasminogen activator, urokinase receptor)
- INPP4B (inositol polyphosphate-4-phosphatase type II B)
- IGF1R (insulin like growth factor 1 receptor)
- TPT1 (tumor protein, translationally-controlled 1)
- KLF5 (KLF transcription factor 5)
- KRT17 (keratin 17)
- TC2N (tandem C2 domains, nuclear)
- GAPDH (glyceraldehyde-3-phosphate dehydrogenase)
- MUC16 (mucin 16, cell surface associated)
- DHRSX (dehydrogenase/reductase X-linked)
- RESF1 (retroelement silencing factor 1)
- TMCC3 (transmembrane and coiled-coil domain family 3)
- CAPN2 (calpain 2)
- RAB11FIP1 (RAB11 family interacting protein 1)
- PAG1 (phosphoprotein membrane anchor with glycosphingolipid microdomains 1)
- ANKRD36C (ankyrin repeat domain 36C)
- MDM2 (MDM2 proto-oncogene)
- SLC24A3 (solute carrier family 24 member 3)
- BACE2 (beta-secretase 2)
- BMAL2 (basic helix-loop-helix ARNT like 2)
- RPS6 (ribosomal protein S6)
- RPL37A (ribosomal protein L37a)
- GALNT2 (polypeptide N-acetylgalactosaminyltransferase 2)
- SGMS2 (sphingomyelin synthase 2)
- ERO1A (endoplasmic reticulum oxidoreductase 1 alpha)
- OXR1 (oxidation resistance 1)
- SDCBP2 (syndecan binding protein 2)
- YME1L1 (YME1 like 1 ATPase)
- RPS24 (ribosomal protein S24)
- KDM4B (lysine demethylase 4B)
- UBE2H (ubiquitin conjugating enzyme E2 H)
- WASL (WASP like actin nucleation promoting factor)
- PARD6B (par-6 family cell polarity regulator beta)
- PTMA (prothymosin alpha)
- TMPRSS4 (transmembrane serine protease 4)
- KCNH8 (potassium voltage-gated channel subfamily H member 8)
- FOXO1 (forkhead box O1)
- AKAP12 (A-kinase anchoring protein 12)
- GLUL (glutamate-ammonia ligase)
- RPL34 (ribosomal protein L34)
- HNRNPU (heterogeneous nuclear ribonucleoprotein U)
- ANTXR2 (ANTXR cell adhesion molecule 2)
- IRF6 (interferon regulatory factor 6)
- THSD4 (thrombospondin type 1 domain containing 4)
- ERBB3 (erb-b2 receptor tyrosine kinase 3)
- CATSPERB (catsper channel auxiliary subunit beta)
- KDM2A (lysine demethylase 2A)
- PTPN12 (protein tyrosine phosphatase non-receptor type 12)
- MYO6 (myosin VI)
- SENP5 (SUMO specific peptidase 5)
- SH3KBP1 (SH3 domain containing kinase binding protein 1)
- RBM47 (RNA binding motif protein 47)
- KDM7A (lysine demethylase 7A)
- BTG1 (BTG anti-proliferation factor 1)
- EGFR (epidermal growth factor receptor)
- BAIAP2L1 (BAR/IMD domain containing adaptor protein 2 like 1)
- S100A9 (S100 calcium binding protein A9)
- HSP90B1 (heat shock protein 90 beta family member 1)
- ABHD17C (abhydrolase domain containing 17C, depalmitoylase)
- PPP2R2C (protein phosphatase 2 regulatory subunit Bgamma)
- CNOT2 (CCR4-NOT transcription complex subunit 2)
- COL8A1 (collagen type VIII alpha 1 chain)
- STEAP4 (STEAP4 metalloreductase)
- ASAP2 (ArfGAP with SH3 domain, ankyrin repeat and PH domain 2)
- ZNF217 (zinc finger protein 217)
- RPL26 (ribosomal protein L26)
- TJP2 (tight junction protein 2)
- GPRC5A (G protein-coupled receptor class C group 5 member A)
- MXI1 (MAX interactor 1, dimerization protein)
- STAT6 (signal transducer and activator of transcription 6)
- GPC6 (glypican 6)
- HSPA5 (heat shock protein family A (Hsp70) member 5)
- APBB2 (amyloid beta precursor protein binding family B member 2)
- FMNL2 (formin like 2)
- AFDN (afadin, adherens junction formation factor)
- MRPS6 (mitochondrial ribosomal protein S6)
- SLC7A2 (solute carrier family 7 member 2)
- KLF3 (KLF transcription factor 3)
- MEF2A (myocyte enhancer factor 2A)
- OXSR1 (oxidative stress responsive kinase 1)
- NUMB (NUMB endocytic adaptor protein)
- ACTG1 (actin gamma 1)
- KLC1 (kinesin light chain 1)
- ZFAND6 (zinc finger AN1-type containing 6)

Set: 18β-Glycyrrhetinic acid_NCI-H2122
18β-Glycyrrhetinic acid perturbation in NCI-H2122 cell line (Tahoe Therapeutics)
